Organism: Homo sapiens
Source: Harmonizome dataset NIBR DRUG-seq U2OS MoA Box Gene Expression Profiles
Set type: drug perturbation
Association: gene-drug perturbation associations by differential expression of gene following drug perturbation
Measurement: gene expression by RNA-seq

Increased expression (13):
- LGALS3BP (galectin 3 binding protein)
- RPS9 (ribosomal protein S9)
- RPLP2 (ribosomal protein lateral stalk subunit P2)
- GABRB2 (gamma-aminobutyric acid type A receptor subunit beta2)
- THOC6 (THO complex subunit 6)
- NOC4L (nucleolar complex associated 4 homolog)
- TIMP1 (TIMP metallopeptidase inhibitor 1)
- MRPL37 (mitochondrial ribosomal protein L37)
- CD151 (CD151 molecule (Raph blood group))
- CPA4 (carboxypeptidase A4)
- MCRS1 (microspherule protein 1)
- MANBAL (mannosidase beta like)
- PTOV1 (PTOV1 extended AT-hook containing adaptor protein)

Decreased expression (1):
JPT1

Gene list: CA-66-FY97_0.1uM
Dose=0.1uM, N-[4-chloro-2-[5-[6-fluoro-2-imino-3-(1H-indol-4-ylmethyl)benzimidazol-1-yl]pyridin-2-yl]phenyl]acetamide (Novartis, 54766360)
Link: https://pubchem.ncbi.nlm.nih.gov/compound/54766360
